Set: LCK knockdown 96h A549
Species: Homo sapiens
Database: Enrichr library L1000 Kinase and GPCR Perturbations
Set type: genes differentially expressed after knockdown, knockout, mutation or overexpression of the named gene
Resource: https://clue.io/

Up-regulated or higher (300):
AAK1, ABCC5, ABCC6, ABHD18, ACAP2, ACOT11, ACSL6, ADAM3A, ADAMTSL4, ADAT1, AGR2, AKAP8L, ANKRD1, ANKRD26, ANKRD53, ANKS1B, AP4E1, APC, ARHGEF15, ARID1A, ARSD, ASF1A, ASIC3, ASMT, ATF5,
ATG101, ATXN2, AVPR1A, B3GALT5, B4GALT7, BAZ2B, BBS9, BFAR, BMP7, BRF2, BTBD7, BTN2A2, C5AR1, C5AR2, CACNA1C, CACNG2, CACNG5, CADM4, CARD14, CASS4, CBLIF, CC2D2B, CDK10, CDKAL1, CEP131,
CEP162, CEP164, CEP290, CEP41, CFAP410, CHPF2, CHRNA9, CIRSR, CLSTN3, CLUL1, CMTR1, CNOT2, CNOT4, CNTNAP3B, CPN2, CRTAC1, CT62, CTDSPL, CUL9, CXCR5, CYP2A7P1, DAGLA, DCAF13, DCSTAMP, DDR1-DT,
DHDDS, DLGAP2, DNAJB14, DOP1A, DRD3, DROSHA, DTNA, EDRF1, EFCAB14, EFNB1, EGFR, EIF5B, ERAP2, ERCC3, ESS2, FAM193B, FAM204A, FAM20B, FAM234B, FAM53C, FBXL8, FIG4, FKBP4, FLJ13224, FOXK2,
FOXL1, FSCN2, FUT2, GAB1, GABARAPL3, GADD45A, GADD45GIP1, GALR1, GDF5, GIPR, GJB5, GOLGA6A, GOLGB1, GSTCD, GULP1, H2BC15, H4C8, HES2, HIF1A, HLA-B, HLA-DRB4, HLCS, HMHB1, HOXC6, HPS1,
HSD17B3, IKZF1, IMPG2, JUP, KAZALD1, KCND3, KDM4D, KIF25-AS1, KLF17P1, KPLCE, LCN2, LCOR, LINC00474, LOC100130331, LOC100508797, LOC647070, LOC729164, LPXN, LRRC1, LRRC14, LRRN2, LTF, MAMLD1, MBTPS1, MCF2L-AS1,
MCM3AP, MED24, MIER2, MMP24, MMP25, MON1B, MPHOSPH10, MRPS12, MTMR8, MTNR1B, MUSK, MYBBP1A, MYO7B, NALF2, NDUFAF7, NEK1, NGFR, NKTR, NOL10, NOS3, NOX3, NPHP1, NPPA, NQO2, NR5A1,
NSUN3, NUDC, NUFIP1, NXF2, OGFOD2, OR1E1, OTOF, PACC1, PAK1, PAPPA2, PCDH11X, PCM1, PCYT1B, PDCD11, PDE10A, PDE1B, PFDN6, PHF8, PIAS1, PIK3C2B, PIP4K2A, PKD2L2, PLA2G2F, PLIN2, POLR2A,
POLR3E, PPME1, PRKAG2, PRRC1, PSG2, PUF60, PVT1, RAB3GAP1, RABGGTA, RAD51C, RAP1GAP, RAP2B, RASAL2, RBM6, RGL2, RITA1, RNLS, RPL37, RPN1, RRAGB, SCIN, SDK2, SEMA3G, SENP5, SERPINA3,
SERPINB13, SH3BP5, SIN3B, SIX5, SLC17A9, SLC18A3, SLC25A30, SLC49A3, SLC4A1AP, SLC4A5, SLF2, SNRNP35, SP110, SPATA31C2, SPN, SRRM1, STAM2, STK38, STXBP5L, SUGP1, SUPT7L, SURF1, TAF11, TAP2, TAS2R7,
TAS2R8, TBX1, TBX21, TBX6, TENT5C, TEX13B, TEX41, THNSL1, THPO, TIMM8A, TK2, TLL2, TMEM212, TMPRSS15, TMPRSS5, TNFSF13, TNPO2, TP63, TRAF3IP2, TRBC2, TRIM22, TRIO, TTC22, TTC9, TTTY2,
TULP1, TVP23B, UBA7, UBE2L6, UMPS, URB1, VENTXP1, VPS9D1, WDR3, WDR41, WNT2B, ZBTB43, ZFAND3, ZKSCAN5, ZNF211, ZNF225, ZNF23, ZNF268, ZNF274, ZNF287, ZNF394, ZNF493, ZNF614, ZNF771, ZSCAN32

Down-regulated or lower (300):
KAT8, SURF2, SSNA1, RIMS3, SLCO1A2, INSL6, IDI2-AS1, PIWIL2, MIR9-1HG, CHTOP, CD300C, KCNA3, OR1F1, ELK1, CCDC40, MADD, CDC20, H4C4, SLC22A8, HMGN5, PREX2, ASH1L, HOXB8, ARMC6, APP,
ADAMTS2, MECP2, H3C1, ACKR5, POLA2, RPL41, MATN4, PRDM14, EIF5, MISP, MKRN7P, GYG2, MED15, OCRL, SH3GLB2, SLC37A4, SNRPA, S100A6, FAM76A, IPO8, DDX28, TESK1, CEP104, COL4A3, TMEM184B,
ERO1B, FASLG, KIF22, MORC1, IKZF4, P2RX4, ZNF197, STK16, RUNX2, SSTR1, GOSR1, SPTBN5, ACP6, GABRR2, SLC13A2, SPAG5, ZNF280B, KIR2DS5, CD9, HNF4A, RPL30, RDH16, PRIM1, MPP2, NIPSNAP1,
DRD2, CDC25B, CDKL2, MAP3K1, H2AP, VEGFB, MRPS16, AZGP1P1, CLEC4M, EWSR1, SLC9A3, AR, RNF40, UBE2C, AFF2, BRCA1, SLC22A6, IL4, MUTYH, CFAP74, SNAPC2, YY2, MED31, EIF4G2, CFAP70,
FOXM1, RFX2, GJB1, CACNA2D1, ADIPOR1, TPT1P8, PIGQ, OSGIN2, IL23A, SLCO2B1, INSRR, C6orf15, HEPH, PLK1, COA1, EFCAB6, ATG13, APEH, ACTG2, NRF1, PPFIA3, WASHC4, AP4S1, ARVCF, TUBA3D,
ST3GAL6, CACNB1, ABI2, RECQL4, CFTR, SYNJ2, FNTB, RPSA, SHPK, GLE1, GPR135, PRKAR1B, KBTBD4, JPT2, WDR76, RPL7, CLPS, ATAD5, LRRC42, CPNE6, HUWE1, PPP1R2C, CUBN, HTR5A, CBLN1,
EEF1A1, TCP10L, PNLIP, TANK, THAP11, NT5M, MASP1, CYP7B1, TUB, CEACAM3, NIP7, KSR1, SGF29, NMNAT2, NEIL3, SGCB, PSPN, EEF1B2, CENPO, FGF17, ATXN7L1, OTUD7B, PSMB5, CHRNA10, GRTP1,
H2AZ1, ALLC, CS, LAP3, CSRP1, TOP3A, SDHB, SZRD1, CDCA8, SOS2, GABRQ, PHLDA2, RPS7, CCNA2, AMPD1, KREMEN2, MAD1L1, LOC254896, POLR2D, SMYD5, NCOR2, CDX4, FUZ, HPGD, MCTS1,
PLEKHG6, RPLP1, PLK4, PAPSS2, RPLP0, CMA1, PSMC6, INCENP, ANAPC15, CHST3, KIFC1, LGALS14, FGF16, PRDM8, KCNK7, DCAF15, H2BC13, MUS81, ZWINT, LOC100131510, CCDC82, THOC5, SC5D, MIA2, NAALADL1,
PIGO, POLR3K, GSTT4, TNFAIP1, CDHR5, ARHGEF11, CHRNE, NR6A1, CHMP4A, OGG1, ATP11A, ANP32CP, KBTBD2, CHRNA6, NRG1, LMCD1, CRYGC, RAD54L, KLK14, DMPK, POPDC2, CCDC9, RANBP1, RAD51, MRPS34,
RHOT1, C14ORF56, PFN1, PLK3, SMARCD1, RPS6KA6, FAM66D, DNAH2, WNT7A, TUBA8, PSMD2, TROAP, IRGC, S100A5, ESPL1, MICU2, TEDC2, SLC7A5, BUB1, HTR1D, CYB5R3, KCNC3, NPHP4, CKS1B, ARHGAP33,
PLA2G4A, PCDHGA1, RPS18, LOC100506469, PSMA7, ATP6V0A2, HJURP, POLR2L, CHRNB2, ABCG4, DEDD, NCAPH2, ARHGAP35, KIF2A, OSM, CCNF, MKI67, APBA1, LINC00312, MUC8, HS3ST3B1, TRAF2, GRIP2, RFPL2, CTLA4
